MMP9
Homo sapiens, Harmonizome dataset CM4AI KOLF21J CRISPRi Gene Perturbation Atlas

matrix metallopeptidase 9. Proteins of the matrix metalloproteinase (MMP) family are involved in the breakdown of extracellular matrix in normal physiological processes, such as embryonic development, reproduction, and tissue remodeling, as well as in disease processes, such as arthritis and metastasis. Most MMP's are secreted as inactive proproteins which are activated when cleaved by extracellular proteinases. The enzyme encoded by this gene degrades type IV and V collagens. Studies in rhesus monkeys suggest that the enzyme is involved in IL-8-induced mobilization of hematopoietic progenitor cells from bone marrow, and murine studies suggest a role in tumor-associated tissue remodeling. [provided by RefSeq, Jul 2008] (NCBI Entrez Gene Database, 4318)

Set type: gene perturbation
Association: gene-gene perturbation associations by differential expression of gene A following perturbation of gene B
Measurement: gene expression by RNA-seq

Increased expression (206):
NTRK1, ENTHD1, CABP4, PRELP, TRIM15, MGAM2, NDST4, EPPIN, PRODH2, NOXO1, GNLY, IGFL3, VWA5B2, LOX, TSSK4, UPK3B, ENPP6, PDE6C, CEMP1, DNAJC5G, NR1H4, SLC5A1, CASP4, SH2D6, C11orf87,
GCKR, SFTPB, RGPD3, CRX, OC90, SPINK13, PTK6, CORO6, MYOM3, ADAD2, PLXNB3, TMEM191B, OR2AG2, DSG4, MBD3L3, FETUB, FOLR2, SIGLEC7, SCNN1G, SSTR5, KLLN, P2RY4, C8orf90, OR2T8, FOXN4,
ABCC12, OR52K2, DOK7, SPATA25, ZNF705D, SPMIP11, OSTN, RD3, DUSP9, ALX4, CIMAP1D, LOC124904411, ZNF593OS, ACP7, ALKAL1, CABCOCO1, PLG, MCHR2, GPX5, FAM107A, ACE2, NR1I3, ITK, TRIM60, IRF5,
PCDHA3, ACTL10, IL36G, OR2A5, RGS9BP, SIM2, SCRT1, NHLRC4, FOXD4L5, TAS1R1, SAA2, PGLYRP2, CDSN, FOXI2, ZNF257, RNF113B, ADGRG1, SLC22A11, BRDT, TAF7L, APOC2, ALDH3B1, PCDHGA7, LMOD3, VWA7,
TEKT1, EMILIN1, CD53, CYP4F22, FAM177B, HBE1, OR56A4, LCNL1, CST7, QNG1, CPSF4L, ADAMDEC1, PPP1R14D, PATE4, TTC16, MEPE, DRC1, DRC7, VMO1, GCNT3, MZB1, PHACTR4, NLRP14, OPALIN, IL27,
ERVV-1, FGR, ARL13A, COL9A2, GFRAL, NCR3, SLC38A3, CD28, ORM2, KLHL6, LRRC43, ITGBL1, DDX53, SCIN, ZC2HC1B, C5AR2, SLITRK1, LPA, TBC1D26, NKPD1, AQP1, MMP12, SPDYE2B, ABCD2, SPAG8,
TSPAN32, NACA2, RNF39, PCDHGB4, SLC25A52, MAS1, TDO2, FZD1, TEX38, GBA3, PAG1, SCGB1A1, C1R, CARMIL1, ZMIZ1, GTSE1, TNFAIP8, RABL2B, RPL26L1, KLC1, CCDC122, SNAP29, CEACAM1, SOD3, RLF,
CCER2, POP4, MED7, CLPSL1, LEPR, SLC4A8, TLDC2, PCSK1N, NCAM2, PRIMPOL, FOXJ2, LRRC28, UQCRC1, ABI3, EXT2, TMEM171, ARLN, NDC1, TMEM41A, RNF122, ADAMTS16, PSMD5, ARHGEF37, DDX55, MED6,
TSPAN17, GLIPR2, FRMD4A, SOX7, SRGAP2C, STARD3

Decreased expression (118):
TMC2 TRPM2 MEP1A LRRC32 RHOXF2 EIF4A3 TFPI MR1 SMAD7 C19orf85 TSSK6 C17orf100 RASSF9 GPR78 FSD2 TCL1A MRPL53 C17orf78 UPB1 TGM1 MSH4 ZAN HSPA1L NPFFR1 MOS
SQOR LGALS14 EFCAB12 ADAP1 NAT1 SPACDR OPTC ITGAE IFIT1B PIRT KLK6 MSMO1 C1QL2 COX6A2 ITGAL HCLS1 SPDYE16 KLK11 AZGP1 KLK7 AMPD3 RLN2 ZNF554 COPS3 GPR3
LRRC17 SV2B CNTN2 EMC6 SAYSD1 PGP CTBP2 GABRE TXNRD3 GART HLA-G HSD3B7 MYH15 GK VSTM2L UXT TTLL9 CCDC34 IKBKG ODAD3 LARGE1 ARHGAP4 GAL3ST1 ARGLU1 RNF2
SNUPN BRINP2 GAS6 TRIM32 TMEM147 AIMP1 SGCE RGPD6 FLOT2 BCL11B TEX46 GLB1L NBPF8 KCNIP3 RNASEH1 ARFGAP2 TBC1D22A PDE3A SELENOT G6PC3 UNC93B1 PDRG1 EXOC3L2 CAP1 MYBPC2
ANKRD30BL TMEM265 TRIM4 ANP32E UQCC4 CCT8 ZNF860 REEP3 TSPAN7 EPSTI1 SAMD10 PITPNM2 ATG10 GCLM ZNF32 CORO7 SLC7A10 ZNF516
